Gene list: Desloratadine-57 uM in DMSO-Rat-Primary rat hepatocytes-0.67d
Species: Rattus norvegicus
Database: Enrichr library DrugMatrix
Set type: genes differentially expressed in rat or human cells and tissues after a compound
Resource: https://ntp.niehs.nih.gov/drugmatrix/

Up-regulated or higher (285):
Abcc2, Abhd2, Actl6a, Acy1, Adam15, Adh1c, Adora3, Adprs, Ahcy, Ak2, Ak3, Akr1a1, Akr1c14, Aldh16a1, Alg5, Ap1ar, Apoc1, Arf4, Arf5, Arl6ip5, Arl8b, Armcx3, Asns, Atad1, Atp5mc1,
Atp5mc3, Atp6v1c1, Banf1, Bin1, Bud31, Cacul1, Canx, Casp4, Casp7, Ccdc47, Ccng1, Cd2ap, Cdc50a, Cdh1, Cdkn1a, Cfi, Chac1, Chkb, Clta, Cnppd1, Cog3, Comtd1, Copa, Cops4, Creld2,
Cth, Cul3, Cxcl11, Cycs, Cyp1a2, Cyp2c6, Cyp3a18, Cyp3a23-3a1, Dctn5, Ddi2, Ddx1, Dennd5a, Dgat2, Dnaja2, Dnajb9, Dnajc15, Dnajc3, Dnase2b, Dohh, Dot1l, Dusp3, Dynll2, Echs1, Eef1b2, Eif2s1,
Eif3g, Eif4a1, Eif4e2, Enc1, Epcam, Erlin1, Etf1, F10, Fads3, Fahd2a, Fam98a, Fat1, Fem1b, Fth1, G0s2, Gadd45a, Gars1, Gdi2, Gfer, Glmp, Glod5, Gnai3, Golga7, Gpat4, Gpbp1,
Gpnmb, Gstp1, Gtpbp2, Gypc, Hadhb, Hbs1l, Herpud1, HIAT1, Hmga2, Hmgcs1, Hmgn1, Hmox1, Hspa8, Hspb8, Hspe1, Iars1, Ifrd1, Ipo4, Ipo7, Itgb1, Itih4, Kcna2, Klf4, Lars1, Ldha,
Ldhal1, Lgals3, Lmbrd1, Lrrfip1, Lsm14a, Lsr, Lurap1l, Lypla2, Manba, Map2k1, Mapk6, Mgat3, Mgst1, Micos10, Minpp1, Mrpl9, Mrps23, Mrto4, Msmo1, Mterf4, Mthfd2, Mtus1, Mvd, Myh9, Ndrg1,
Ndufb10, Nek9, Ngdn, Nifk, Ninj1, Nlgn2, Nploc4, Npm1, Nr0b2, Nsun2, Nupr1, Osbp, Osbpl9, Oser1, Osgin1, P4hb, Pabir1, Pacc1, Pcbp1, Pccb, Pdia4, Pecr, Pelo, Pggt1b, Pgrmc1,
Phlda3, Plat, Plekhb2, Plin3, Plk2, Plpp5, Plrg1, Pmvk, Pnpla2, Pon1, Popdc2, Ppm1a, Ppm1b, Ppp1cb, Ppp1r15a, Ppp2ca, Ppp2r1b, Prdx1, Psma1, Psmb10, Psmb7, Psmd5, Psph, Pten, Ptgr1,
Pttg1ip, Rab5if, Rad23b, Ran, Rbis, RGD1561181, RGD1563521, RGD1565157, Rhoa, Rida, Rnh1, Rpl10, Rpl10a, Rpl12, Rpl23, Rpl39, Rps15, Rps6, Rps8, Rpsa, Rsad2, Sars1, Sc5d, Sec22b, Secisbp2l,
Selenof, Serpina3c, Serpina3m, Serpina3n, Sf3b2, Shfl, Shmt2, Sigmar1, Skap2, Skic8, Slc2a2, Slc31a1, Slc3a2, Slc48a1, Smim14, Smim7, Spcs3, Srsf11, Srxn1, Ssr3, Ssx2ip, Stap2, Stbd1, Stk38, Swi5,
Tacr1, Taldo1, Tardbp, Tatdn2, Tbca, Tcp1, Tfam, Tfg, Tfrc, Timm10, Timm13, Tmed2, Tmem205, Tpp1, Tprg1l, Tpt1, Trim28, Trir, Tsku, Tubb4b, Txndc12, Txnl4b, Ube2z, Ubl3, Ugdh,
Uqcrc2, Uso1, Usp5, Vdac2, Vmp1, Wbp2, Ybx3, Zfp36l1, Zfp598, Zfp688

Down-regulated or lower (315):
Adss2, Gusb, Csgalnact2, Trappc6a, Bnip3l, Prelid1, Ube2r2, Cisd3, Apoa2, Aldh3a2, Cd63, Ppp1r14a, Smad5, Nup37, Mtarc2, Man2a1, Ca3, Cxcl9, Pigr, Pgap6, Ddx42, Bsg, Ebpl, Guk1, Atp5mc2,
Nfe2l2, Cyp26b1, Polr2g, Cd1d1, Erp29, Cops6, Cideb, Eef1g, Clu, Ddx6, Cd276, LOC100910973, Npc2, Ube2l6, Gnb1, Esd, Rraga, Bms1, Stmp1, Pdlim1, Tagln, Slc4a4, Lrpap1, Pgm2l1, Dnpep,
Acadl, Gstm1, Pnp, Ndufb8, Dhrs1, Ndufb5, Grhpr, Sdcbp, Pawr, Esam, Trak2, Hprt1, Slc39a4, Copz1, Gstt3, Ube2g2, Atp5po, Fam162a, Sh3bgr, Dio3, Egln1, Dst, Paics, Slc22a1, Mrps35,
Gda, Dync1li2, Atp5f1a, Sert1, Cops9, Sptbn1, Spp2, Slc6a18, Ssr2, Hdhd5, Grk2, Rpl21, Il15, Odf2, Nptn, Rpl29, Lamp1, Acaa2, Pts, Tmem14c, Mrpl28, Pgk1, Mrfap1, Selenbp1, Uqcrh,
Rps5, Psmc1, Plaat3, Nme2, Pgap2, Man2c1, Ndufaf8, Gpm6b, Timm8a1, Gadd45gip1, Slc31a2, Pdlim5, Khk, Ndufa3, Aplf, Fmo5, Mrpl45, Depp1, Sult1a1, Psme1, Memo1, Ugt2b15, Atp6ap2, Tsc22d1, Kmt5c,
Babam2, Nubp1, Urah, Flna, Naxe, Bri3, Pgam1, Fnbp4, Rbp1, Tln1, Prkd2, Ephx2, Stx4, Cavin3, Tspan3, Itih3, Orm1, Fam120a, Rnase4, Rheb, Cpne3, Timm23, Rnf19a, C1s, Ctsf,
RGD1564906, Mrps28, Tars1, Jun, Avpr1a, Prdx2, Hadh, Lhfpl6, Rpl6, Tnfrsf12a, Clk2, Tmed10, Nme3, Polr1h, Rnf10, Tmem176a, Serpinb9, Tceal9, Rpl32, Sod1, Dynll1, Dnajc8, Rnaset2, Agrn, Armc10,
Rps11, Acta2, Rarres2, HSD3B, Sqor, Tspan31, Tmod3, Hp, Klf6, Pqbp1, Cdc42, Nipsnap1, Macroh2a1, Galnt2, Yrdc, Larp7, Tagln2, Mgmt, Psmb9, Bach1, Nedd8, Arhgef7, Snw1, Pdrg1, Srd5a1,
C13h1orf115, Btg2, Hnrnpk, Mdh2, Smpd1, Kdelr2, Wdr1, Mmp14, Ndufb7, Selenow, Cox7a2l, Cdv3l1, Urod, A2m, Xpo1, Ccl2, Rhoc, Wfdc2, Fcgrt, Psmb3, Rps17, Hacd2, Slc22a18, Amfr, Pole4,
Ostf1, Mrps12, Xylb, Lgals3bp, Anapc5, Aifm1, Nit2, Jtb, Ang, Cdh17, Tulp3, Atp5f1c, Parp2, Mif, Snrpel1, Acadvl, Psma4, Rps19, Apoe, Maob, Psmb4, Bex3, C1h11orf98, Serpina10, Fam111a,
Col18a1, Serping1, Nme1, Utp3, Grpel1, Churc1, Tmem50a, Ddx50, Ufsp2, Comt, Gsta2, Tes, Azgp1, Cfl1, Mast4, Bcap31, Selenoh, Itm2c, Gbe1, Cyp2c11, Tm4sf4, Tmem43, Ppif, Apoa1, Notch2,
Acta1, Havcr1, Mrpl52, Vdac3, Ppp2cb, Psmd2, Eif5, Lcn2, Tmem128, Dynlt3, Cnn2, Gtf2b, Calm2, C18h18orf32, Sft2d2, Slc25a3, Bzw1, Cyp2c22, Cr1l, Mpc1, Babam1, UGT1A6, Fam216a, Pdcd6ip, Net1,
Rps10, Tgm2, LOC120101643, Rps3a, Scp2, Alb, Rnls, C2, Hrg, Ilk, Raly, Gc, Pfdn2, Rras, S100a16
